NIF3L1
Homo sapiens, CM4AI KOLF21J CRISPRi Gene Perturbation Atlas, Harmonizome

Up-regulated genes (208):
ACP2, ALPG, ALPK2, AMBN, APOH, AQP7, ARHGAP9, ARMCX5-GPRASP2, ARX, ASB14, ASB8, ASCL5, ASPDH, AZU1, BACH2, BCAS3, BHMT2, BPIFB1, C1orf146, C1orf232, C1QTNF9, C3orf80, C7orf57, C8orf48, CALHM5,
CALR3, CARD18, CCDC9B, CD33, CD3G, CD46, CDKN1A, CEACAM20, CFAP157, CFAP20, CHD5, CIMIP7, CLEC4C, COL6A5, COX4I2, COX6A2, CPSF4L, CREBBP, CSF3R, CSPG4, CTSE, CWH43, CXCL1, CYBB, DBN1,
DBNDD2, DDT, DIPK1C, DIRAS3, DLX4, DMTN, DNAAF5, DOCK10, DPP10, EDN1, EFCAB12, ERCC4, ETV3L, FAM153A, FBN1, FBXO40, FCGR2B, FFAR4, FGF10, FGF21, FOSB, FOXC1, FOXC2, GABRD, GAS2L2,
GCGR, GCM2, GDI2, GFI1, GPR26, GPR33, GPRASP1, GSC, GYPB, H1-8, H2AC21, H2BK1, H3C3, HBE1, HEPACAM, HSD17B10, IARS2, INSRR, ITGB2, JCHAIN, KIF13A, KYNU, LBX2, LHFPL6, LILRA4,
LOC122455342, LOXHD1, LPA, LRRC31, LRRK2, LRRN4CL, LTB4R2, MAB21L1, MAG, MAGEA2, MARCO, MATCAP2, MCHR2, MIA, MPP1, MRPS21, NEURL4, NFILZ, NIM1K, NOL12, NPBWR1, NPHP4, NPIPA8, NR0B2, NSUN4,
NTF3, OPRK1, OR2A2, OR2T8, OR5H6, OR6F1, OTOP1, PAAF1, PABPC1L2B, PADI1, PCDHGA2, PCDHGA4, PDE4DIP, PDE8A, PEAR1, PI16, PIWIL1, PLPP4, PRAM1, PRPH, PRR18, PRRT2, PSMB2, PSORS1C1, RAB5B,
RBM20, RFPL2, RGPD6, RIIAD1, RPGRIP1L, RRAGC, RS1, S100Z, SART3, SBSPON, SCGB1A1, SHCBP1L, SHE, SLC38A3, SLC38A8, SLC5A4, SLC6A18, SLC6A19, SLC6A7, SMIM35, SMIM45, SPAG8, SPATS1, SPEGNB, SPOCK1,
SPOCK3, STH, STMND1, STOML3, STRADA, SYCE1, SYCP2, SYT17, TAPBPL, TAS2R10, TAS2R46, TAS2R60, TCHP, TCP11X1, TECTB, TM4SF19, TMPRSS13, TNS4, TRADD, TRIM63, TSBP1, TTC8, UBE3A, UROC1, UTS2,
VAMP3, VTN, WDPCP, WIPI2, XKR5, ZNF366, ZNF541, ZNF705A
